TYMS
Homo sapiens, Harmonizome dataset LINCS L1000 CMAP CRISPR Knockout Consensus Signatures

thymidylate synthetase. Thymidylate synthase catalyzes the methylation of deoxyuridylate to deoxythymidylate using 5,10-methylenetetrahydrofolate (methylene-THF) as a cofactor. This function maintains the dTMP (thymidine-5-prime monophosphate) pool critical for DNA replication and repair. The enzyme has been of interest as a target for cancer chemotherapeutic agents. It is considered to be the primary site of action for 5-fluorouracil, 5-fluoro-2-prime-deoxyuridine, and some folate analogs. Expression of this gene and that of a naturally occuring antisense transcript rTSalpha (GeneID:55556) vary inversely when cell-growth progresses from late-log to plateau phase. [provided by RefSeq, Jul 2008] (NCBI Entrez Gene Database, 7298)

Link: https://ncbi.nlm.nih.gov/gene/7298
Set type: gene perturbation
Association: gene-gene associations by differential expression of gene A following perturbation of gene B
Measurement: gene expression by L1000 assay

Increased expression (250):
PRDX2 ZWINT SFRP4 PCLAF PCNA REG1A CDC45 CTSK ALDH1A2 PLBD1 GNG11 GREM1 CCNE2 FHL1 PLAAT4 TNFAIP2 IFI6 MMD UBR7 CSTA CHST2 KRT19 GPNMB MITF AP1S2
ALOX5 DUOX2 MMP12 RTN3 DHRS2 CXCL8 PHACTR2 FBLN1 CCDC92 NIBAN1 FSTL1 MAPKAPK5 ZFPM2 HDGFL3 AGR2 AKR1B1 PDLIM4 IL1RN PDZK1IP1 TNFSF13B PYCARD RTN2 OGFRL1 BST2 CILP
GOLGA8A PRKAR2B AKR1C3 KCNK1 CDKN1A LTF TAX1BP3 LRP8 MFHAS1 CENPU RRM1 LYST CPA3 MXRA5 CRISPLD2 COLEC12 SPINK1 MAPK1 ANK2 MAF IL32 PLAT SCG5 RANBP1 PMP22
GSR ADAMTS5 SNX11 LSM5 FEN1 HACD3 FXYD3 WIPF1 UCP2 TRIP6 HIC2 MOCOS EIF2S3 COL11A1 TPK1 TBX3 ELAPOR1 OLFM4 FOSB PROCR ANXA10 NBL1 RFX5 MAFB GSTM3
TSPO WTAP PSCA ALDH1A3 TYMS MAP2K1 MCM5 HCP5 PARP2 SST RCBTB2 RRM2 SPON2 IDO1 TOB1 GSTP1 KCTD12 SEC61G PPM1H FANCI PTGIS ZEB2 DNAJA3 WSB2 TNFRSF10B
ZBTB18 CBX1 CTSS FUCA1 SULF1 GSN RASA4 IL6ST IDH2 CDC6 PGD CACNA1A DUSP5 CHAC1 ABL1 DSE DACT1 CELF2 IFITM1 TYMP RAB32 SNAI2 LEPR DYNLT1 NAA40
MFAP5 IFI30 CXCR4 NPTX1 TSPYL5 LUM SORD CHN2 STC1 TOM1L1 GALNT12 MXRA7 DCN IL10RA XIC TUBB6 CCND2 SPRR3 IFT25 LGR5 MCM2 CFB MAN1C1 SLC38A1 ITGAM
EFHD2 XPO7 UPP1 AKR1C2 SCARB2 RFC5 CCNG2 SLC2A10 THBS4 KRT13 PSMC3IP RARRES2 REG3A GPX2 GLT8D2 DNMT1 FGL2 NADK DUSP1 ESYT1 MLXIP BTG2 PLAAT3 STK25 CSTB
LYZ CITED2 ATP2A2 SMAD3 GOLM1 QPCT DPYSL3 GALE HOXC10 APBA2 TCIRG1 MMP2 DPYD ZNF652 ANXA4 SHMT2 PPP2CB COL16A1 DCHS1 SLBP IPO13 CDK2 EGFL6 C11orf24 NEMP1
PCP4 ASPN LY6D SOCS1 HEBP2 SGCD STS ZNF395 MSH2 SLC39A4 CPE CLEC7A ISLR MCUB TMEM97 MLLT11 PHGDH CTSE CRTC3 EIF4G1 BIK RAB23 SEMA3C MCM7 CPB1

Decreased expression (249):
PLK1, BAMBI, PSMD10, EFNA1, PODXL, KIF20A, ALCAM, EDN1, SLC1A1, IGFBP2, CLIC5, RAI14, PCCB, FABP1, RPS4Y1, SLC27A2, KLK5, SCRG1, DLK1, NOTCH3, BBOX1, NXT2, RAPGEF5, COL18A1, ID3,
MT1HL1, F2R, SCNN1A, MT1X, SCGB1A1, DKK1, SLC26A2, CTSC, NPY1R, EIF3E, DDX10, HMMR, NEDD9, CAST, GRB7, PRSS8, HMGCS1, MAGEA12, VSNL1, AQP3, SYT1, CCN2, MT1H, PROM1, COG2,
FASN, TEX10, FOLR1, PCK1, GRB14, TFPI, NOTCH1, TFAP2C, MAGEA3, BGN, SYBU, PLCB1, DAAM1, SLPI, ARHGEF3, FAM171A1, F2RL1, TBX2, PTPRZ1, ALDH5A1, CD58, CRIPT, EFEMP1, ATP1A1, OXTR,
ARMCX6, NVL, C7, CLU, UPB1, ENG, ASCL1, CHEK1, RGCC, BCAT1, MEF2C, CDKN1B, FRZB, KRT23, RPS9, HEY1, SORBS3, RGS5, FUT1, SPARCL1, CDCA3, MEN1, PUF60, SERPINB9, KIF18A,
TIE1, EIF1AY, CGRRF1, NES, PWP1, SFTPC, PADI2, SPOCK1, FGFR4, SFTPB, GBA3, CST1, SEZ6L2, NOP53, KRT81, SELE, TARBP1, CLEC11A, PAH, RPP40, CAMK2N1, NEBL, CD320, CDC42EP3, LMO3,
SLC47A1, RPL14, PIMREG, H2AC6, ODAM, AUTS2, G3BP1, PRG2, PPIG, RFTN1, ZYX, KCNN4, CYP1A1, PRKCA, SLC34A2, MVP, NOL3, MAP2K6, BAG3, PABPC3, CD59, RAB4A, PMP2, SLC26A3, GULP1,
PDHX, CCNA2, SAR1B, NDUFA9, SLC17A3, LAPTM4A, FSD1, DLGAP5, UGT2B17, OXA1L, MUC16, TTYH1, SLC1A5, CD14, SDC1, P3H2, MT1F, CDH5, COPS7A, ERF, MT1G, C11orf71, ZW10, GPR37, CENPE,
KHDRBS3, NAP1L1, NHEJ1, ADD3, LRRC19, EIF3H, HPR, SLC39A8, SELENOP, GLB1L2, BPHL, BAX, UBE2S, RRAS2, SLC17A4, YWHAE, COX7A2L, MS4A12, RPS5, CDKN3, PTHLH, ABCG2, ARHGAP29, REXO2, RDX,
ERVMER34-1, NNMT, MRPL33, EXOSC5, NINJ1, FABP6, TMED9, VWF, RPS14P3, SERPINA5, GLG1, HYAL2, GAL, DNASE1L3, BAALC, FAM107A, MT1E, MIA, LDB2, PPBP, RUBCNL, GOLT1B, KLK6, SELL, LRRC23,
DDR2, AQP1, PEX2, ATN1, KRAS, RPL13A, ZFP36L2, SPA17, DOCK4, CDSN, OLFM1, TOX, SHB, CCT5, MMRN1, SYT17, MAGEB2, SNAP25, SRPX, A2M, THBS1, ACOT13, DNTT, ZFP36
